LJP006 HEPG2 24H-KIN001-043-10
Homo sapiens, Enrichr library LINCS L1000 Chem Pert

Set type: genes differentially expressed after treatment with a drug or compound
Resource: https://clue.io/

Up-regulated or higher (85):
- PLAC8 (placenta associated 8)
- PCK2 (phosphoenolpyruvate carboxykinase 2, mitochondrial)
- MTCL1 (microtubule crosslinking factor 1)
- PALLD (palladin, cytoskeletal associated protein)
- WARS1 (tryptophanyl-tRNA synthetase 1)
- SLC25A46 (solute carrier family 25 member 46)
- SLC1A4 (solute carrier family 1 member 4)
- SQSTM1 (sequestosome 1)
- RIOX2 (ribosomal oxygenase 2)
- CXCL13 (C-X-C motif chemokine ligand 13)
- AAK1 (AP2 associated kinase 1)
- CDCP1 (CUB domain containing protein 1)
- DMBT1 (deleted in malignant brain tumors 1)
- MTDH (metadherin)
- BCL7B (BAF chromatin remodeling complex subunit BCL7B)
- RRAGD (Ras related GTP binding D)
- SERPINB6 (serpin family B member 6)
- AKR1B10 (aldo-keto reductase family 1 member B10)
- GSDME (gasdermin E)
- GFOD1 (Gfo/Idh/MocA-like oxidoreductase domain containing 1)
- VDAC1 (voltage dependent anion channel 1)
- H2AC6 (H2A clustered histone 6)
- FAH (fumarylacetoacetate hydrolase)
- SLC1A1 (solute carrier family 1 member 1)
- TXNRD1 (thioredoxin reductase 1)
- GALNT7 (polypeptide N-acetylgalactosaminyltransferase 7)
- CXCL9 (C-X-C motif chemokine ligand 9)
- ABCB6 (ATP binding cassette subfamily B member 6 (LAN blood group))
- MAPKAPK3 (MAPK activated protein kinase 3)
- FOSL1 (FOS like 1, AP-1 transcription factor subunit)
- DEGS1 (delta 4-desaturase, sphingolipid 1)
- TFAP2B (transcription factor AP-2 beta)
- VAT1 (vesicle amine transport 1)
- SLC7A1 (solute carrier family 7 member 1)
- ANKRD11 (ankyrin repeat domain 11)
- MTHFD2 (methylenetetrahydrofolate dehydrogenase (NADP+ dependent) 2, methenyltetrahydrofolate cyclohydrolase)
- ATF4 (activating transcription factor 4)
- SORD (sorbitol dehydrogenase)
- TMEM45A (transmembrane protein 45A)
- RHOQ (ras homolog family member Q)
- EIF4EBP1 (eukaryotic translation initiation factor 4E binding protein 1)
- RXYLT1 (ribitol xylosyltransferase 1)
- XPOT (exportin for tRNA)
- RABGGTB (Rab geranylgeranyltransferase subunit beta)
- ARHGEF2 (Rho/Rac guanine nucleotide exchange factor 2)
- HTATIP2 (HIV-1 Tat interactive protein 2)
- ADO (2-aminoethanethiol dioxygenase)
- REPIN1 (replication initiator 1)
- LRRFIP1 (LRR binding FLII interacting protein 1)
- STX3 (syntaxin 3)
- TRMT1 (tRNA methyltransferase 1)
- YARS1 (tyrosyl-tRNA synthetase 1)
- MMP7 (matrix metallopeptidase 7)
- NQO1 (NAD(P)H quinone dehydrogenase 1)
- COL11A1 (collagen type XI alpha 1 chain)
- RGCC (regulator of cell cycle)
- EVI2B (ecotropic viral integration site 2B)
- GAA (alpha glucosidase)
- IFRD1 (interferon related developmental regulator 1)
- N4BP2L2 (NEDD4 binding protein 2 like 2)
- TSKU (tsukushi, small leucine rich proteoglycan)
- CAST (calpastatin)
- NUPR1 (nuclear protein 1, transcriptional regulator)
- SPART (spartin)
- CES1 (carboxylesterase 1)
- RRAGC (Ras related GTP binding C)
- ASNS (asparagine synthetase (glutamine-hydrolyzing))
- CRTC3 (CREB regulated transcription coactivator 3)
- CTSL (cathepsin L)
- SLC39A8 (solute carrier family 39 member 8)
- TGM2 (transglutaminase 2)
- TARS1 (threonyl-tRNA synthetase 1)
- ASPH (aspartate beta-hydroxylase)
- TPD52 (tumor protein D52)
- PHGDH (phosphoglycerate dehydrogenase)
- GBP2 (guanylate binding protein 2)
- DDIT4 (DNA damage inducible transcript 4)
- ASAH1 (N-acylsphingosine amidohydrolase 1)
- TRIM16 (tripartite motif containing 16)
- SLC38A1 (solute carrier family 38 member 1)
- MAP1B (microtubule associated protein 1B)
- ALDH3A1 (aldehyde dehydrogenase 3 family member A1)
- DUSP5 (dual specificity phosphatase 5)
- RARRES1 (retinoic acid receptor responder 1)
- LIPA (lipase A, lysosomal acid type)

Down-regulated or lower (135):
- ADD3 (adducin 3)
- ADI1 (acireductone dioxygenase 1)
- AMIGO2 (adhesion molecule with Ig like domain 2)
- ASF1B (anti-silencing function 1B histone chaperone)
- ASPM (assembly factor for spindle microtubules)
- ATAD2 (ATPase family AAA domain containing 2)
- AURKA (aurora kinase A)
- BIRC5 (baculoviral IAP repeat containing 5)
- BNIP3L (BCL2 interacting protein 3 like)
- BUB1 (BUB1 mitotic checkpoint serine/threonine kinase)
- CA2 (carbonic anhydrase 2)
- CADM1 (cell adhesion molecule 1)
- CARHSP1 (calcium regulated heat stable protein 1)
- CBX1 (chromobox 1)
- CBX3 (chromobox 3)
- CCL20 (C-C motif chemokine ligand 20)
- CCNA2 (cyclin A2)
- CCNG2 (cyclin G2)
- CDC42 (cell division cycle 42)
- CDCA3 (cell division cycle associated 3)
- CDH2 (cadherin 2)
- CDH6 (cadherin 6)
- CDK1 (cyclin dependent kinase 1)
- CDKN3 (cyclin dependent kinase inhibitor 3)
- CENPA (centromere protein A)
- CENPF (centromere protein F)
- CENPU (centromere protein U)
- CHEK2 (checkpoint kinase 2)
- CKS1B (CDC28 protein kinase regulatory subunit 1B)
- COL1A1 (collagen type I alpha 1 chain)
- COL1A2 (collagen type I alpha 2 chain)
- CTSV (cathepsin V)
- CX3CR1 (C-X3-C motif chemokine receptor 1)
- CXCL12 (C-X-C motif chemokine ligand 12)
- DAPK1 (death associated protein kinase 1)
- DEPTOR (DEP domain containing MTOR interacting protein)
- DHRS2 (dehydrogenase/reductase 2)
- DLC1 (DLC1 Rho GTPase activating protein)
- DLGAP5 (DLG associated protein 5)
- DLK1 (delta like non-canonical Notch ligand 1)
- DMD (dystrophin)
- DPYSL2 (dihydropyrimidinase like 2)
- DSP (desmoplakin)
- DTL (denticleless E3 ubiquitin protein ligase adapter)
- ELOVL2 (ELOVL fatty acid elongase 2)
- ENPP2 (ectonucleotide pyrophosphatase/phosphodiesterase 2)
- ERBB2 (erb-b2 receptor tyrosine kinase 2)
- FSTL1 (follistatin like 1)
- GDPD5 (glycerophosphodiester phosphodiesterase domain containing 5)
- GINS1 (GINS complex subunit 1)
- GINS2 (GINS complex subunit 2)
- H1-10 (H1.10 linker histone)
- H2AX (H2A.X variant histone)
- H2AZ2 (H2A.Z variant histone 2)
- HAT1 (histone acetyltransferase 1)
- HMGA2 (high mobility group AT-hook 2)
- HMGB2 (high mobility group box 2)
- HMGB3 (high mobility group box 3)
- HMMR (hyaluronan mediated motility receptor)
- HOXB6 (homeobox B6)
- HOXC6 (homeobox C6)
- HSPB1 (heat shock protein family B (small) member 1)
- ID4 (inhibitor of DNA binding 4)
- IGFBP2 (insulin like growth factor binding protein 2)
- IGFBP5 (insulin like growth factor binding protein 5)
- IGL (immunoglobulin lambda locus)
- IGLL3P (immunoglobulin lambda like polypeptide 3, pseudogene)
- KIF11 (kinesin family member 11)
- KIF20A (kinesin family member 20A)
- KIF4A (kinesin family member 4A)
- KLK11 (kallikrein related peptidase 11)
- LAMA4 (laminin subunit alpha 4)
- LGALS3 (galectin 3)
- LIG1 (DNA ligase 1)
- LOC100505650
- LRRC17 (leucine rich repeat containing 17)
- MAD2L1 (mitotic arrest deficient 2 like 1)
- MAP4K4 (mitogen-activated protein kinase kinase kinase kinase 4)
- MARCKSL1 (MARCKS like 1)
- MCM5 (minichromosome maintenance complex component 5)
- MELK (maternal embryonic leucine zipper kinase)
- MMD (monocyte to macrophage differentiation associated)
- MPC2 (mitochondrial pyruvate carrier 2)
- MSH2 (mutS homolog 2)
- MYBL2 (MYB proto-oncogene like 2)
- NCAPG (non-SMC condensin I complex subunit G)
- NCAPG2 (non-SMC condensin II complex subunit G2)
- NDC80 (NDC80 kinetochore complex component)
- NEK2 (NIMA related kinase 2)
- NID1 (nidogen 1)
- NR2F1 (nuclear receptor subfamily 2 group F member 1)
- NREP (neuronal regeneration related protein)
- NUSAP1 (nucleolar and spindle associated protein 1)
- PBK (PDZ binding kinase)
- PCLAF (PCNA clamp associated factor)
- PDGFC (platelet derived growth factor C)
- PDGFD (platelet derived growth factor D)
- PEG3 (paternally expressed 3)
- PLK1 (polo like kinase 1)
- PNMA2 (PNMA family member 2)
- PRC1 (protein regulator of cytokinesis 1)
- PTTG1 (PTTG1 regulator of sister chromatid separation, securin)
- PXMP2 (peroxisomal membrane protein 2)
- RAD21 (RAD21 cohesin complex component)
- RAD51AP1 (RAD51 associated protein 1)
- RFC5 (replication factor C subunit 5)
- RRM2 (ribonucleotide reductase regulatory subunit M2)
- RUBCNL (rubicon like autophagy enhancer)
- S100A4 (S100 calcium binding protein A4)
- SDC2 (syndecan 2)
- SERPIND1 (serpin family D member 1)
- SMC2 (structural maintenance of chromosomes 2)
- SMC4 (structural maintenance of chromosomes 4)
- SORL1 (sortilin related receptor 1)
- SOX4 (SRY-box transcription factor 4)
- SPARC (secreted protein acidic and cysteine rich)
- SPC25 (SPC25 component of NDC80 kinetochore complex)
- SPTAN1 (spectrin alpha, non-erythrocytic 1)
- STMN1 (stathmin 1)
- TFDP1 (transcription factor Dp-1)
- TK1 (thymidine kinase 1)
- TLE4 (TLE family member 4, transcriptional corepressor)
- TMEM47 (transmembrane protein 47)
- TMPO (thymopoietin)
- TMSB15A (thymosin beta 15A)
- TNS3 (tensin 3)
- TOP2A (DNA topoisomerase II alpha)
- TRMT5 (tRNA methyltransferase 5)
- TTK (TTK protein kinase)
- TUBA1A (tubulin alpha 1a)
- TYMS (thymidylate synthetase)
- UBE2C (ubiquitin conjugating enzyme E2 C)
- VCAM1 (vascular cell adhesion molecule 1)
- YKT6 (YKT6 vesicular SNARE protein)
- ZWINT (ZW10 interacting kinetochore protein)
